Gene set: BRD-K61033289_15-Deoxy-?12,14-prostaglandin J2_HA1E_24.0_h_10.0_um
Species: Homo sapiens
Database: Harmonizome dataset LINCS L1000 CMAP Signatures of Differentially Expressed Genes for Small Molecules
Set type: small molecule perturbation
Association: gene-small molecule associations by differential expression of gene following small molecule perturbation
Measurement: gene expression by L1000 assay

Increased expression (152):
1060P11.3, ABCG1, ACBD3, ADAT1, AHSA1, AIM2, AKAP13, AKR1C1, AKR1C2, ALAS1, ANKRD11, ARHGEF2, ASNS, ATF3, BAG3, BAMBI, BRAP, BRD4, CA2, CAMP, CAPN6, CARS1, CD14, CD163, CD55,
CDC34, CEBPB, CEBPG, CHI3L1, CHI3L2, CHORDC1, COL4A5, CPM, CRABP1, CXCL5, CYB5R1, CYB5R2, CYBB, DDIT3, DDX21, DEFA4, DNAJB1, DNAJB2, DNAJB9, DST, DTNA, DUSP6, EGFL6, EIF2AK3, EIF5,
ELANE, EPB41L3, FABP4, FBN2, FCER1A, FCGR3B, FGF13, FGG, FOXO1, GABRP, GADD45A, GAGE3, GAL, GATA3, GEM, GNLY, GTPBP2, HBB, HECA, HLA-DQA1, HMOX1, HSPA1A, HSPA4L, HSPA6, HSPA9,
HSPB8, HSPD1, HSPH1, IER5, IFNGR1, IFRD1, IGF2R, IL13RA2, INSR, ISG20, JAG1, KCNJ2, KLHL24, KYNU, LHFPL2, LIMS1, LITAF, LPAR1, MAFG, MAN2A1, MAP1LC3B, ME1, MLLT11, MMP1, MNDA,
NAMPT, NCAM1, NIBAN1, NPC1, OSBPL1A, PELI1, PLTP, PMAIP1, PPARD, PPP1R15A, PRKCD, PRRC2C, PSAP, PTHLH, PTN, RAPGEF2, RBP4, RGCC, RGS2, RIOK3, RMC1, RNF24, RRAGD, S100A12, S100A8,
S100A9, S100P, SAT1, SCPEP1, SEC63, SLC38A1, SLC6A14, SLC7A11, SOD2, SPP1, SQSTM1, STX3, TACC2, TERF2IP, TM6SF1, TMEM158, TRIB3, TRIM36, UBXN7, UPP1, USP47, WARS1, ZC3H15, ZCCHC2, ZNF271P,
ZNF331, ZNF91

Decreased expression (257):
SLC16A3, FZD7, KIF11, LIG1, PLK1, LMCD1, MARCKSL1, CYTH1, B3GNT1, CCNB1, CDKN2A, GJA1, CALD1, KIF20A, GSTM3, MAT2B, CCNB2, PRSS23, HMGB2, BACE2, FBN1, ALG6, COL5A1, TSPAN4, TMEM106B,
SLC27A2, TYMS, SLC37A4, NREP, SLC26A2, IMPDH2, LMNB1, ID3, POLE2, PDGFC, CDK1, FST, TNS3, PTGDS, ACTA2, EFEMP1, ITGBL1, CCND1, PGRMC2, FLRT2, ID4, PON2, BDH2, VKORC1, CCDC85B,
DPEP1, ARPC1B, ESD, SRSF7, CRELD2, IFITM2, PGM1, TMX1, CARHSP1, AURKA, GNB1, CRISPLD2, RGS1, SERPINE2, SLC39A4, RACGAP1, PSMB8, ANXA6, GGH, COL8A1, CAMKK2, ENO1, TRAM2, HCFC1R1, LAPTM4B,
SPARC, CCL19, TMEM14A, NPR3, ARL3, IFITM3, MEIS1, HSD17B4, PDLIM2, ACAT2, C5orf15, CDKN1B, MCM6, PCNA, NUSAP1, CDKN2C, PSME1, ABAT, FSTL1, ICMT, INSIG1, ADI1, CRIP1, SERPINE1, SFN,
EBP, TPX2, SPAG4, ALDH1A3, HADH, FARP1, PAFAH1B3, BNIP3, MARCKS, PXMP2, DLC1, IL1RAP, AKR7A2, TMEM47, BST2, NBL1, GREM1, GSTA4, SEC23A, VCAN, C6orf62, G3BP1, DPYSL2, MLANA, MBNL1,
PAX8, ABHD14A, MOK, ZCCHC24, CCNG1, ID1, RPS27L, CCL2, LUM, DERA, PFKL, DAG1, SOX4, PDZK1IP1, COL3A1, CRIP2, RRM2, ALCAM, COL1A1, ADD3, EMP2, CLIC3, DDHD2, FUCA1, CXCL14,
SLC35E2B, ARL6IP5, DCK, DDB2, TMEM106C, SLC4A4, LIPA, TSPO, JCHAIN, RPL36AL, ISG15, ERLIN1, TUBB, MCM5, CAV1, CENPF, FKBP10, CBR3, FKBP3, IGFBP3, ACSL5, NFKBIA, CFI, PTTG1, ANXA4,
CBX3, GTSE1, PRKCZ, PGAM1, DSP, COL1A2, AK4, FLG, HOXA10, COMP, DCN, SEPTIN11, PAICS, IFIT1, IGFBP7, SEPTIN8, ECHS1, MTHFD1, LAGE3, RRAGA, IFITM1, CDCA3, MVP, PPP3CA, BHLHE40,
TP53I3, PRR7, THY1, IGL, PEBP1, ALDH18A1, TSPAN8, HMGN3, DEPTOR, DCPS, PODXL, CDH11, COA3, NNMT, CYBA, COQ2, HOXA5, SLC25A4, TXNDC15, ASH2L, IGFBP5, FAM162A, PGK1, GMDS, HNRNPD,
DLGAP5, MYLK, LOX, AGA, CDKN3, HMMR, TCTN3, SLC1A1, HOXC6, LAMC1, CCNA2, FKBP11, TP53, LGALS3BP, FGFR3, TPM1, G3BP2, CYCS, CXCL12, DCXR, STMN1, TOP2A, PRDX4, CD320, LTBP2,
S100A10, PYGL, TMPO, FOCAD, SEPHS1, ERAP2, LOXL1
